butacaine-5748
Homo sapiens, Harmonizome dataset CMAP Signatures of Differentially Expressed Genes for Small Molecules

Set type: small molecule perturbation
Association: gene-small molecule associations by differential expression of gene following small molecule perturbation
Measurement: gene expression by microarray

Increased expression (100):
NDNF, N4BP2L1, SLC25A21, STK11, TSSK2, CUX2, CD34, CD53, TADA3, TPM1, RNF43, RABEP2, KHSRP, HLA-DOA, DSTYK, USB1, CTSZ, PACS1, SLC2A1, DSG3, IGFBP7, SMAD7, HIVEP3, UPK3B, ADAM19,
ABCG1, COQ8B, AKAP6, MAGEA12, PPIL2, PER2, TAAR2, AHNAK, COMT, CEACAM21, RASAL2, RAB6A, SLC7A8, ZBED4, NAGLU, MRPL41, TRA, PLXNC1, RXRB, CR1, CXCR4, DENND3, CLEC11A, KLF1, DSCC1,
GABBR1, ZNF384, PCDHA9, PDCD2, PTN, PDK4, GREB1L, CACNA2D1, CALHM2, SMC1A, DNAJB9, MEGF8, ACSBG2, COL4A6, PRKCB, CDKL3, COL9A3, SH3BP2, LMO1, CCDC57, PTGER1, MAPK7, RGS5, HBS1L, CD200,
GSTM5, HOMER3, CD48, CMKLR2, LMTK1, LAMB4, TAGLN3, PAWR, GHRHR, PBXIP1, HEMK1, MEFV, SRCAP, ACSS3, SRSF7, CTAGE1, PIK3IP1, ATPAF2, MC2R, VAMP5, ORC5, DLC1, SOSTDC1, DVL2, RASA3

Decreased expression (100):
- ABCB8 (ATP binding cassette subfamily B member 8)
- ACTG2 (actin gamma 2, smooth muscle)
- ADAP2 (ArfGAP with dual PH domains 2)
- ADTRP (androgen dependent TFPI regulating protein)
- AFAP1 (actin filament associated protein 1)
- ANP32A-IT1 (ANP32A intronic transcript 1)
- AP1B1 (adaptor related protein complex 1 subunit beta 1)
- ARID4A (AT-rich interaction domain 4A)
- B4GALNT1 (beta-1,4-N-acetyl-galactosaminyltransferase 1)
- BAHCC1 (BAH domain and coiled-coil containing 1)
- CAMTA2 (calmodulin binding transcription activator 2)
- CCDC25 (coiled-coil domain containing 25)
- CDK6 (cyclin dependent kinase 6)
- CGREF1 (cell growth regulator with EF-hand domain 1)
- CHRNA10 (cholinergic receptor nicotinic alpha 10 subunit)
- CHST8 (carbohydrate sulfotransferase 8)
- CNKSR1 (connector enhancer of kinase suppressor of Ras 1)
- CRYBA2 (crystallin beta A2)
- CSGALNACT1 (chondroitin sulfate N-acetylgalactosaminyltransferase 1)
- CTSF (cathepsin F)
- CTSK (cathepsin K)
- DDN (dendrin)
- DGCR11 (DiGeorge syndrome critical region gene 11)
- DHX35 (DEAH-box helicase 35)
- DNAI4 (dynein axonemal intermediate chain 4)
- EAF2 (ELL associated factor 2)
- ELOVL4 (ELOVL fatty acid elongase 4)
- ENTPD5 (ectonucleoside triphosphate diphosphohydrolase 5)
- ERN2 (endoplasmic reticulum to nucleus signaling 2)
- FGL1 (fibrinogen like 1)
- FMO4 (flavin containing dimethylaniline monoxygenase 4)
- FOXN2 (forkhead box N2)
- FSD1 (fibronectin type III and SPRY domain containing 1)
- GABRB2 (gamma-aminobutyric acid type A receptor subunit beta2)
- GNA14 (G protein subunit alpha 14)
- GNG3 (G protein subunit gamma 3)
- GPR3 (G protein-coupled receptor 3)
- GPRASP1 (G protein-coupled receptor associated sorting protein 1)
- GRAMD1C (GRAM domain containing 1C)
- GRB7 (growth factor receptor bound protein 7)
- H2AC13 (H2A clustered histone 13)
- H2BC10 (H2B clustered histone 10)
- H2BC14 (H2B clustered histone 14)
- HSF2BP (heat shock transcription factor 2 binding protein)
- IFI6 (interferon alpha inducible protein 6)
- IFNA14 (interferon alpha 14)
- IL17RB (interleukin 17 receptor B)
- IPO8 (importin 8)
- ITK (IL2 inducible T cell kinase)
- KDM7A (lysine demethylase 7A)
- KLHL3 (kelch like family member 3)
- KLK5 (kallikrein related peptidase 5)
- KRT9 (keratin 9)
- LIFR (LIF receptor subunit alpha)
- LMBR1L (limb development membrane protein 1 like)
- LOC257152
- LRP3 (LDL receptor related protein 3)
- MILR1 (mast cell immunoglobulin like receptor 1)
- MTA2 (metastasis associated 1 family member 2)
- MVD (mevalonate diphosphate decarboxylase)
- NACA2 (nascent polypeptide associated complex subunit alpha 2)
- NID2 (nidogen 2)
- NOL12 (nucleolar protein 12)
- NPFFR1 (neuropeptide FF receptor 1)
- NPM3 (nucleophosmin/nucleoplasmin 3)
- NRTN (neurturin)
- NTSR1 (neurotensin receptor 1)
- NYNRIN (NYN domain and retroviral integrase containing)
- PECR (peroxisomal trans-2-enoyl-CoA reductase)
- PGGT1B (protein geranylgeranyltransferase type I subunit beta)
- PIDD1 (p53-induced death domain protein 1)
- PIGZ (phosphatidylinositol glycan anchor biosynthesis class Z (Gwada blood group))
- PITPNM1 (phosphatidylinositol transfer protein membrane associated 1)
- PLAAT4 (phospholipase A and acyltransferase 4)
- PRAMEF11 (PRAME family member 11)
- PWAR5 (Prader Willi/Angelman region RNA 5)
- RAB3IL1 (RAB3A interacting protein like 1)
- RANBP17 (RAN binding protein 17)
- RIN1 (Ras and Rab interactor 1)
- RNF125 (ring finger protein 125)
- RTL10 (retrotransposon Gag like 10)
- SEC14L2 (SEC14 like lipid binding 2)
- SH3BGR (SH3 domain binding glutamate rich protein)
- SMPDL3B (sphingomyelin phosphodiesterase acid like 3B)
- STEAP4 (STEAP4 metalloreductase)
- SUGCT (succinyl-CoA:glutarate-CoA transferase)
- TCTN2 (tectonic family member 2)
- TFAP4 (transcription factor AP-4)
- TM6SF1 (transmembrane 6 superfamily member 1)
- TRIM25 (tripartite motif containing 25)
- TUBA3C (tubulin alpha 3c)
- VWA1 (von Willebrand factor A domain containing 1)
- YY2 (YY2 transcription factor)
- ZBTB22 (zinc finger and BTB domain containing 22)
- ZFHX2 (zinc finger homeobox 2)
- ZNF10 (zinc finger protein 10)
- ZNF250 (zinc finger protein 250)
- ZNF358 (zinc finger protein 358)
- ZNF747 (zinc finger protein 747)
- ZNF862 (zinc finger protein 862)
